Organism: Mus musculus
Source: Enrichr library RNAseq Automatic GEO Signatures Mouse
Set type: genes differentially expressed between conditions of a GEO RNA-seq study

Up-regulated or higher (250):
Zbtb20, Bmi1, Grin2a, Capza2, Cntnap5c, Cybrd1, Slc41a2, Il16, Scn3b, Slc24a3, Htr1a, Parp1, Pcdh17, Gm15681, Chl1, Lsm11, Rbbp7, Otof, Gm20784, Inhba, Prr14l, Egr4, Nbea, Snx25, Sorcs2,
Tcp11, Card6, Slc66a2, Lrp1b, Chrm5, Lzts3, Adamts3, Tlnrd1, Icam5, Ippk, Nrip1, Shisa7, Nckap1, Prdm8, Ppp1r2, Trdc, Ppp1r9a, Stxbp5l, Casd1, Kat7, Nkd2, Ube2g2, Col25a1, Plac9, Galntl6,
Grin3a, Nxnl1, Kctd12, Cpne9, Epha6, Myb, Kcnt2, Celsr2, Kcnj6, Tll2, C1ql3, GM20390, Exog, Gm7334, Gm6254, Maged1, Pcdhga2, Sphkap, Fan1, Xkr4, Chst1, Robo1, Thsd4, Hap1, Wfs1,
Cdk17, Sipa1l1, Zim1, Lhx9, Me3, Add2, Tle1, Gm15459, Gm14418, Prss23, Prkca, Chpf2, Polr2d, Arid1a, Eid2b, Prep, Bicdl1, Reps2, Irs2, Clmn, Tmem181a, Ms4a6c, Slc30a10, Pdcd4, Tfrc,
Pnma8b, Susd6, Stum, Dbn1, Fgfr1, Lsamp, Alcam, Npy2r, Nkain3, Sowaha, Cacnb2, Map4k3, Crmp1, Calm1, Arpc5, Cadps2, Bcr, Fosb, Lrrn2, Specc1, Als2, Srf, Robo2, Igsf1, Nmt1,
Wipf3, Matn2, Fam220a, Sez6, Mrpl32, Txlng, Iqgap2, Xpot, Dlg2, Phyhip, Susd1, Tpd52l1, Mrtfb, Ptcd1, Homer1, Epha7, Nhsl2, Dach1, Ccbe1, Mrpl3, C1ql1, Tmem150c, Homer2, Itga8, Pcdh20,
Ip6k2, Mib1, Atp2c1, Prickle2, Dgkz, Arhgap39, Arhgap12, Arhgef28, Rapgefl1, C77370, Lingo3, Gabrb1, Myc, Arc, Doc2b, Plppr4, Crim1, Pter, Dio2, Stoml3, Igfbp4, Zdbf2, Map1b, Pds5b, Npnt, Kcnip2,
Cep112, Rasal2, St8sia6, Fhl3, Arfip2, Zfp706, Gm12879, Kbtbd11, Zdhhc2, Nol9, Taok1, Cracdl, Ppm1e, Cacng5, Ca5a, Kcnh3, Serpinb9, Pakap, Rasgrf2, Gm6781, Inka2, Sap130, Polr3f, Marcksl1, Smc2,
Fbxl16, Rasgef1a, Egr2, Rras2, Ddn, Man1c1, Zbtb11, Zfp821, Neto2, Kdm7a, Fnip1, Sp3, Zfp831, Lypd1, Gdf10, Pfn2, Adcy9, Tmem181b-ps, Fat4, Kcnd2, Chst11, Tmem200a, Luzp2, Iqsec2, Atrnl1,
Kcnj3, Adamts20, Pou3f1, Ppp4r4, Rasgrp1, Plekha2, Lmo7, Slmap, Scg2, Mast4, Adamts1, Map4, Crocc, Cadps, Gm21378, Kctd1, Ryr1, Thbs3, Homer3, Usp27x, Pdzd2, Plk2, Fxr2, Abhd14a

Down-regulated or lower (250):
Cfap210, Tshz3, Col5a1, Cacng7, Gm6644, Tnfrsf11a, Pnpla1, Bicc1, Antxr1, Lrrc49, Slco2b1, H1f4, Ntn5, Zyx, Shtn1, Stac2, Ogdhl, Dip2a, Cdr2, Ndfip2, Sft2d2, Tspan9, Gdpd5, Spg11, Arid1b,
Grm8, Fryl, Zfp438, Grm2, Gabrr2, Arap2, Aspa, Col1a2, Ush2a, Mobp, Rims3, Igf1r, Zfp606, Mospd2, Gatm, Sspo, Lifr, Epb41, Nfix, Cdh19, Fbl-ps2, Cyp2d22, Endod1, Ceacam2, Slc22a23,
Slc22a6, Prdx2-ps1, Lpar1, Rhoj, Gab1, Gfra2, Ppl, Krtap3-2, Hdac7, Mtss1, Sack1h, GM17305, Nid1, Tmem278, Aldh1a2, Zfp503, Ptgfrn, Csrp1, Syt2, Amn, Tinagl1, Mog, Cryab, Lzts2, Phf21b,
Lpar6, Prickle1, Ppp1r26, Dennd5a, Chd7, Etv5, Rbp4, Slc22a8, Satb1, Plp1, Slc16a3, Tor1aip1, Irf8, Crhr1, Gnmt, Mcm3, Tekt5, Fgf1, Plac9, Filip1l, Adrm1b, Lef1, Tle3, H3f3b, Frem2,
Mapk11, Erbin, Scrg1, Tnni1, Tmem80, Bgn, Gpr39, Plekha6, Hecw2, Emcn, Dzip1, Zgpat, Hmgcs2, S1pr5, Anln, Gm43517, Abca9, Sh2d4b, Cxadr, Ntng1, Cdhr1, Zfp467, Zfp781b, Usp54, Septin4,
Zfp983, Shf, Steap3, Ptgds, Tnfrsf1a, C1ql2, Xrcc3, Nrep, Nudt12, Cnp, Il33, Myrf, Mal, Nkain1, Pdzrn3, Gm8809, Gsn, Itga7, Whrn, Zfp229, Pold1, Peds1, Reck, Notch2, Tmem41a,
Rasa2, Galnt13, Bin1, Zic1, Ddx60, 1600029O15Rik, Ano4, Slc38a1, B3gnt9, Znfx1, Dpysl3, Btg3, Ano1, Rsrp1, Zfp873, GM20503, Sncb, Sparc, Nrbp2, Tspan14, Gm3002, Gm14253, Plxnb3, Sox5, Rhog,
P3h4, Cnih3, Plekha7, Agbl2, Cdh10, Itih5, Gm7367, Dnajc15, Scg3, Fbln5, Nat8f4, Cdk2ap1, Gm17981, Atp1b3, Col6a4, Lgmn, Cemip, Hipk2, Unc13b, Anapc15, Oasl1, Ccdc124, Slc7a11, Prr18, Lama1,
Fgf5, Spata6, Prelp, Ftcd, Fmn1, Igsf9b, Jrkl, Marchf8, Abca8a, Plekhh1, Pon2, Gm6263, Slc25a13, Gm37317, Mei1, Selenop, Chrna4, Lgi3, Hivep3, Kcnk4, Olfm2, ADSS, Edil3, Pogk, Scaper,
Galnt6, Plxnb1, Zfp800, Lbr, Plekhh2, Col9a2, Vstm4, Pgm5, Stpg1, Smco3, Sp110, Nudt4, Rapgef4, Tmem161a, Tns2, Gm6969, Wnt9a, Cdh20, B3gnt4, Tie1, Fat2, Cntn2, Rtl3, Cerk, Zfp280c

Set: Transcriptonal Hippocampus Wt Arid1B GSE92238 1
Study: GSE92238
